Organism: Homo sapiens
Source: Enrichr library Gene Perturbations from GEO
Set type: genes differentially expressed after knockdown, knockout, mutation or overexpression of the named gene
Resource: http://www.ncbi.nlm.nih.gov/geo/

Up-regulated or higher (249):
CHD8, CDH2, AKR1C2, MCCC2, CDC25B, ECHS1, RHOA, LOC100507328, EIF1, DHRS4, MRPL11, DDIT3, UBA52, MLF2, AKR1B10, CDCA8, RPL7A, PA2G4, RPL23A, SRM, ENO1, PRPF8, UQCC1, IMP4, BLOC1S5,
LZTS3, RPS18, SERBP1, SERPINH1, HSD17B12, DNMT1, NFE2L1, LONP1, RPL23, E2F4, SND1, NDUFB1, RPLP1, PCCB, XPO6, UBE2C, NMB, RPL31, DYNLRB1, IRAK1, FAU, HNRNPA2B1, RPL18, ATIC, PKM,
INAVA, RPL37A, HELZ, SEC61B, HYOU1, RPL36, ZNF207, SELENOP, CFL1, MDK, RNF103, HSP90AB1, GCLM, TUFM, AKR1B1, GNAS, APOA1, RPL17, RAB8A, PABPC1, LGALS3BP, KRT18, SHLD2, ZNF106, POLR2B,
CRELD2, MAT1A, SEC61A1, ATP6V1F, MGAT4B, HNRNPA1P10, SNRPD2, IGF2BP2, ABCC2, TARBP2, PTBP1, AGT, APOA2, ELP5, ACAT2, AFP, SNRNP200, AKR1C1, EEF1A1, PCK2, CHCHD2, COX8A, NRDC, EIF3CL, MRPL12,
CTNNAL1, MCM7, PRDX3, TYMS, HMGB1, TUBA3C, TIMM17B, CCT7, RPL34, FASN, TPX2, CCDC86, PHB2, LYPLA2, DLK1, NQO1, GDF15, DHRS2, CARHSP1, ACTG1, TUBG1, PARL, MSMO1, MRGBP, SLC7A5,
RPL36A, RPS8, SFN, UQCRC1, TUBB, TRIAP1, VKORC1, TCEA1, DYNLL1, PSRC1, NELFCD, ALB, WDR82, TRIB3, EEF1A1P9, GINS2, NDUFB6, PKD1P1, S100A10, COX4I1, CCNE1, RPL18AP3, POLR2E, HNRNPAB, SNRPB,
UFM1, RPL27A, NME4, NBPF10, EIF4G1, SNRPA, ASXL2, TF, MRPS22, KPNB1, CORO1C, CALR, APOE, ERH, HNRNPK, PCBP1, PSME2, C3, EIF1B, AARS1, CCL20, MZT2A, NBPF15, TAF1D, CCT5,
MYC, TUBA1B, APOB, OLA1, GLRX5, SETD5, TMEM43, SLC20A1, ADAR, MCM2, NPIPA1, SLC25A1, PRDX1, PPIA, DSG2, ODC1, SERPINA1, TUBB3, TGFBI, ACTB, HSPA5, REPIN1, TBCB, SDF4, PLCXD1,
SETD1B, H4C3, PRKAR2A, RPS15A, TUBB4B, ATP5MF, CHPT1, GTF3C1, MAGED1, PDIA5, GAPDH, GPC3, RALY, FTL, CLASRP, CYC1, RPL38, RPL8, ZFAND3, RBM4, DNAJC2, ADRM1, MT1X, ID1, OPHN1,
P4HB, ITIH2, STUB1, BSG, UBA1, NT5DC2, HSPD1, COX7A2, IPO4, RPS29, RRM2, FAM168B, CCT3, B4GALT3, GOT2, RPLP2, SHMT2, CTSA, IFNGR2, GSTA4, HUWE1, TRIM28, DDRGK1, DHCR7

Down-regulated or lower (351):
RPS27A NARS1 IFITM3 RAB1A SNX10 ETFA RPS21 MATR3 PUF60 ATP6V1G1 STXBP5L COX6C NPM1 EIF3E DBI CD63 COPB1 RPS14P3 RNASE4 UFC1 LDHA TJP2 FABP1 MXRA7 RPL35
MRPL18 TDP2 UNC50 DNAJA2 PPP1CC ZMPSTE24 IDH1 RLIM ZDHHC6 ASGR1 UBB FGL1 ATP5PD RTRAF C11orf58 PCNA SEC62 HSPE1 SNRPB2 GNG5 RPL36AL VAPA C6orf62 NDUFC1 METTL5
QDPR B2M SRP14 RPS7 SERPINA7 MMADHC AKAP12 BEX1 HLA-A AGPS ITIH3 TFPI KRT23 NSA2 SLC38A2 HMGN3 PEG10 ZNF721 RACK1 RPS12 RPL30 EIF3L RPL22 EML4 HSD17B11
UGP2 TPT1 DPYSL2 RPL27 RPN2 NDUFB4 CNN3 PSMA1 SS18 CRYZ PTMAP5 NUCLEOLIN H3P6 EIF4A2 AHCY CDK7 MTCH2 CPE CAPZA1 RPLP0 UBC RPL14 LYZ RPRD2 SPCS2P4
RPS2 RPL13A DENND10 MORF4L2 HNRNPC RPE TBCA SEPHS2 ANP32B HIF1A CKS2 ARPC2 RPS14 HSP90AA1 DHCR24 TFRC ALDH18A1 TM4SF1 XPOT RPL5 NDUFS2 RPS25 DAD1 ATP5F1E NDUFB5
ARL6IP5 RPL37 ALDOA AKR1A1 SLC39A14 TUBA1C ACOT13 FNDC3B HIGD1A SERPINA3 HPD PSMA5 RSL24D1 RPS4X LAPTM4A RPS13 RPL26L1 A2M RPS15 NFE2L2 PFDN5 CCNH ETFB PDIA3 RPL24
PTPRO HERPUD1 FAM162A PFDN1 GLUL CPB2 RPL13 RPL7 LAP3 PSMB5 EPS8 PARK7 KIF5B MAPK6 SERPINA6 NFKBIA MAD2L1BP RPS27 MAT2B COPS2 INSIG2 SEC11A TOX3 LIPA IGFBP1
MORF4L1 ATP5F1C VPS54 AKR1C3 NGRN GDI2 CALM2 TOMM20 DDX1 SEPTIN2 PSMA6 RPL3 GMPR2 PRPF40A THOC1 MDH1 RPS4Y1 RTCB MMD SLC38A1 RPL13AP6 MRPL3 LBR ANXA2 EIF4A1
FZD4 FILIP1L DDX19B SSR4 NPC2 RPL4 PABPC3 PNRC2 PLS3 TOMM7 PSMA7 SNRPG BZW1 TIMM8B TOMM6 SPP1 DPM1 FXR1 FDFT1 TAF9 ZNF217 RPS6KA3 ACAT1 SMG1P2 ABCD3
NME1 RPL10A NBR1 RPL21 MPC1 RPS27L HSBP1 GHITM BEX3 TNS3 SSR1 CCNG1 GALNT1 PSMC1 POLR1D ARCN1 ATF4 PSME1 CXADR GTF2E2 MYL6 ATP5PB DDX5 DYNC1I2 UQCRH
PLPP3 RPL19 OSBPL9 CEBPB TMSB10 PDCD10 CCN2 FST SF3B1 PSMC6 TMEM59 METTL9 GLRX POMP RBBP7 RPS9 ITGAV RPL11 SEC22B TNFRSF1A CYBA RPS17 RPS5 EEF2 RPS24
MIR1244-3 CAPNS1 UQCRB MARCKSL1 ATP5MC1 COX7C IARS1 SNX5 OAZ1 C1orf115 TXNRD1 RPS16 ARL6IP1 ATP5MC3 EEF1B2 ANG RBX1 PRKCZ HMGN4 AHSG TMED9 DUSP11 RPL12 UTP11 MAPRE1
SOD1 SCFD1 DNAJC15 ARL8B PDIA6 ERP29 XBP1 RAN HSPH1 PERP CDC123 PSMC3 RPP40 BTF3 HMGN2 A1CF RPS23 DNAJC7 DEK MGST2 CYB5R3 FTH1P5 CUTA RPS20 HNRNPA1L2
APOM ARPC3 TM2D3 ASNSD1 H1-0 RPL6 POLR2J PTP4A1 MTHFD2 NCOA4 ACSL3 AFTPH HINT1 YWHAB YBX1 TXNDC9 PPIB CACNG4 NDUFB3 NUPR1 CCT4 EIF3M NACA MCTS1 CNBP
UBE2E1

Gene list: GPLD1 OE human GSE4731 sample 203
Study: GSE4731
